E2 100 nM for 10 hrs  GSE24065 mcf7:491
Homo sapiens, Enrichr library MCF7 Perturbations from GEO

Study: GSE24065
Set type: genes differentially expressed in MCF7 cells after a perturbation
Resource: http://www.ncbi.nlm.nih.gov/geo/

Up-regulated or higher (311):
RBM24, NHERF1, IL17RB, CLEC4C, SPOCD1, SMC1B, HERC5, TWNK, TFPI2, GALNT4, LINC01549, CDH26, EGR3, PABPC4L, IL22RA2, CSPG5, IL20, SMC1A, LOC283454, BHLHE41, SGK3, LRCOL1, SLC25A19, GSG1L, ATP8B3,
INSYN1, OSGIN1, TET2, SLC29A1, ADAT2, SUSD4, BARHL2, TGM2, NBPF22P, GNGT2, WDHD1, FRK, SLC22A5, AGR3, ADORA1, GREB1, SLC39A6, RPRML, RAMP3, SCNN1B, KLK11, TMEM266, PLAT, MAMLD1, GPRC5D,
ADAMDEC1, MCM2, UGT2B15, TUBA3D, XKRX, USP26, GLDC, BRIP1, MYBL1, RAB31, RLN2, ERMN, PRKAG2-AS1, ZNF252P-AS1, LOC643802, OR5A1, LOXL3, MPPED2, JAK2, MIR503HG, SERPINA1, DGAT2, KRT13, FAM216A, FKBP4,
CMSS1, CDC6, SAMD15, NXPH3, NEIL2, SLC2A4, CUEDC1, FMN1, MSMB, RLN1, PLIN5, RET, CR2, SYNDIG1, PSG6, GEM, GPR68, MCM7, VXN, LELP1, MAB21L2, CABCOCO1, SNHG15, MACF1, PROKR2,
PTH1R, UGT2B17, CDC25A, A4GALT, TUBB2B, DEPTOR, IGSF1, PDE6A, NOD2, CPLX3, MGP, FOS, CCM2L, PLAC1, PTGES, FAM25A, TOX2, C1orf226, RGS22, ADM, FABP5, UGT2B7, MGAT3, THBS4, TFF2,
CISH, AMZ1, DOK7, RHOBTB1, IL10RB-DT, UCA1, SLC22A4, FJX1, ADCY1, HTRA4, HEY2, SLC19A2, RNF150, SYTL4, C19orf18, BMP6, ISLR2, PRSS23, JAKMIP1, KIF12, PCP4, WDR86-AS1, AREG, STC2, RASGRP1,
FGF18, MICAL2, MAPT, NEFH, ACTL8, CCN5, LOC100132147, PCDH19, ZNF385D-AS1, DTL, ICOS, CHEK2, PHLDA1, OLFML3, SIAH2, C4BPA, ARHGAP36, SNAI1, PMAIP1, TPD52L1, ADGRF2P, TFRC, CALCR, DSG1, TMED8,
THSD4, SERPINA5, MCM3, MEIOB, SIGLEC15, PSG9, SSTR2, UGT2B10, C6orf141, INSL4, PIM1, LOC101928370, NPPC, TKTL2, LYAR, ZNF367, COMP, SLC4A10, RERG, ELOVL2, UGT2B11, JSRP1, LINC01082, SLC25A25, KRT15,
KIR3DL2, ARC, HEG1, TIPARP, PKIB, NPY5R, CELSR2, LINC01016, RBP7, FGFBP2, SGK1, PDZK1, LHX4, LRIG1, IGFBP4, DSCAM, LOC100130920, HSPB8, SLC47A1, IL19, CDCA2, ADCY3, CRAT, TRIM52-AS1, ITGA6,
BOP1, SLC35F4, NRIP1, SMOX, DDX10, IFITM10, RHOD, TFCP2L1, RENBP, CDCA7, COL12A1, CTSD, PSG1, ABHD2, PHOSPHO2-KLHL23, NKAIN1, BIRC3, FSIP1, MCM10, LONRF2, SPINK4, MYB, GLA, CA12, SEC14L4,
CXCL12, NOS1AP, PCOLCE2, MYBBP1A, KLK12, GRIK3, CYP26B1, C12orf60, LOC400707, THBS1, SERPINA3, SLC7A5, TIFA, NPY1R, INHBE, SMTNL2, HR, MCM6, FKBP5, EFCAB10, IL21R, KLK10, LMBR1, CITED1, FHOD3,
SLC26A2, PLOD2, KCNK5, CXCL14, MTFP1, ACOX2, FOXC1, IL24, HCK, RAMP1, PGR, ASPNAT, SLC27A2, TMPRSS3, SFXN2, CPLX4, SEC14L2, TMEM64, MAT1A, PGLYRP2, NXNL2, KCNK6, SNX24, TMEM120B, POLR3G,
BRME1, MYOF, FAM111B, TMEM164, RUBCNL, ATP4A, SYBU, CCK, KCNF1, MANEAL, RAPGEFL1

Down-regulated or lower (289):
ABCC5, ABCG1, ABHD4, ACAA2, ACAD11, AGBL2, AHRR, AJAP1, ANK3, ANKRD35, ANXA3, APOBR, ARHGAP12, ARHGEF37, ARL15, ARL4D, ARNT2, ASB9, ATP6V0A4, ATP8A2, AVIL, B3GNT5, BCAS1, BDKRB1, BDKRB2,
BEX4, BIK, BIN2, BLNK, BMF, BPIFA4P, BRS3, BTG2, C11orf96, CAB39, CAB39L, CACNG6, CASP9, CCDC38, CCDC68, CCDC83, CCN2, CCNG2, CCR8, CCRL2, CD24, CD70, CDC50A, CDKL2, CDKL5,
CDKN1C, CDKN2B, CDO1, CDYL2, CEACAM5, CEACAM6, CEACAM7, CELF3, CFAP206, CGNL1, CLIP4, CLMN, COLEC12, CORO2A, CPAMD8, CPEB4, CRACDL, CREB3L2, CSF1R, CSGALNACT1, CST6, CTAG2, CTNND2, CTXN2, CXCR4,
CYB5R1, CYP1A1, CYP4B1, CYRIA, DAB2, DAPP1, DEPP1, DKFZP547L112, DKK1, DMRTA1, DNAJC28, DPF3, DRAM1, DSC1, DSC2, DUSP10, EDN2, EFEMP1, EFNA1, ELF5, ENC1, ENPP1, ENTPD3, EPAS1, EPHA4,
EPPK1, ERC2, ERP27, FAHD2CP, FAM107B, FAM110C, FAM153B, FAM161B, FAM171B, FAR2P1, FLJ31356, FNDC4, FRRS1L, FRY, FSTL5, GABBR2, GARIN1B, GDPD3, GLRX, GRAMD2A, GRB14, GRHL3, GSTA5, HAB1, HBP1,
HCAR1, HCAR3, HEY1, HILPDA, HOPX, HPS3, ID1, ID2, ID3, IFIT3, IGFALS, IGFBP3, IGSF5, IL12A, IL1R1, IL1R2, IRF9, KAT2B, KCNJ13, KCNJ3, KIAA0513, KIAA1217, KLHL24, KRT7, KRT86,
KYNU, L1TD1, LCA5, LIMA1, LIMCH1, LINC00578, LINC00689, LINC01186, LINC01341, LIPH, LMO7, LNX1, LOC100505909, LOC145837, LOC154761, LOC284561, LOC401021, LOC728392, LRATD1, LRFN2, LRRN1, LUZP2, LXN, LYPD3, MAB21L4,
MAOA, MAPK4, MCOLN3, MIR29B2CHG, MME, MMP16, MMP25, MPZL2, MROH2A, MSX2, MSX2P1, MYG1, MYH7, MYO1B, NBEA, NDRG1, NECTIN4, NELL2, NKX3-2, NTN4, NUDT7, NXPH1, OAS1, OASL, PCDHB3,
PGM5, PIK3IP1, PLAU, PLCE1, PLEKHF2, PNRC1, PPEF1, PPFIBP2, PPP1R3C, PROC, PSCA, PSD3, PTGER4, PZP, RAB27B, RASD1, RASSF4, RCAN1, RFTN1, RIPOR3, RND1, RND3, RNF144B, RNF157-AS1, RNF43,
RPRM, RUNDC3B, RWDD2A, SALL4, SAMD13, SEC31B, SELENOP, SEMA3E, SGPP2, SH3TC2, SIRT4, SIX3-AS1, SLC16A5, SLC31A2, SLC7A3, SNCAIP, SNHG18, SOCS2, SORL1, SPRY1, SRARP, ST3GAL4, ST3GAL5, STON1, SWT1,
SYNM, TARP, TBX6, TEX38, TFAP2A, TFPI, TGFB2, TGFB3, TGFBI, TGM1, TM4SF1, TM4SF18, TM4SF4, TMC5, TMEM130, TMEM140, TMEM229A, TNFRSF11B, TNS3, TP53INP1, TP53INP2, TPK1, TSC22D3, TTYH1, TUBAL3,
UGT1A6, UPK1A, VAMP5, VAT1L, VEGFC, VGLL1, VTCN1, WNT11, WNT3A, XG, YPEL3, ZNF37BP, ZNF710, ZNF750
